# BAY1125976_KATO III

Organism: Homo sapiens
Source: Harmonizome dataset Tahoe Therapeutics Tahoe 100M Perturbation Atlas
Set type: drug perturbation
Association: gene-drug perturbation associations by differential expression of gene following drug perturbation
Measurement: gene expression by RNA-seq

BAY1125976 perturbation in KATO III cell line (Tahoe Therapeutics)

Increased expression (100):
HSPA5 HSP90B1 PPP1R15A MYH9 HSP90AB1 EIF1 KRT18 TMC5 HYOU1 DSPP SPTBN1 TMSB4X ANXA1 FTL LMO7 B2M PGK1 AGR2 MBNL2 GFPT1 TXNRD1 CALM2 ENO1 GOLGA4 AKAP9
PDIA4 KRT19 EMP1 PLEC HNRNPA1 RPS6 TPI1 PDIA3 NPM1 KDM3A SET HSPA8 GCLC YWHAZ CALR ARL6IP1 AHNAK RAD21 IQGAP1 AGR3 EZR RRBP1 GDA RPL4 RFX2
RPL23 CANX NFE2L1 LOC112694756 AKAP13 H1-0 PNRC1 SFTPA2 TMF1 RPS19 HDLBP BAIAP2L1 ASPH ERO1A EXPH5 GOLGB1 ARF1 SRPRA RPL7 RPS8 RPL18 EEF2 FTH1 MANF TMED2
NUPR1 LAMB3 RPL3 CEACAM6 EIF3A HSPD1 LDHA COPB2 RPLP1 YWHAE LMAN1 SF3B2 MYL6 HLA-E HNRNPU DST TAX1BP1 SLC38A1 PTMA TXNIP MXI1 RPS15A ITPRID2 SERINC1 TES

Decreased expression (100):
- GMDS (GDP-mannose 4,6-dehydratase)
- NPSR1 (neuropeptide S receptor 1)
- MAML2 (mastermind like transcriptional coactivator 2)
- POTEF (POTE ankyrin domain family member F)
- CEMIP (cell migration inducing hyaluronidase 1)
- TNIK (TRAF2 and NCK interacting kinase)
- FLNB (filamin B)
- EHBP1 (EH domain binding protein 1)
- ATF7IP2 (activating transcription factor 7 interacting protein 2)
- GPRC5A (G protein-coupled receptor class C group 5 member A)
- RUNX1 (RUNX family transcription factor 1)
- SLC2A1 (solute carrier family 2 member 1)
- HSD17B12 (hydroxysteroid 17-beta dehydrogenase 12)
- AGAP1 (ArfGAP with GTPase domain, ankyrin repeat and PH domain 1)
- CDK6 (cyclin dependent kinase 6)
- LPP (LIM domain containing preferred translocation partner in lipoma)
- C6orf132 (chromosome 6 open reading frame 132)
- SLCO1B3-SLCO1B7 (SLCO1B3-SLCO1B7 readthrough)
- TRPS1 (transcriptional repressor GATA binding 1)
- ARHGAP32 (Rho GTPase activating protein 32)
- INTS6 (integrator complex subunit 6)
- ANXA2 (annexin A2)
- ATXN1 (ataxin 1)
- DLG1 (discs large MAGUK scaffold protein 1)
- MBNL1 (muscleblind like splicing regulator 1)
- YAP1 (Yes1 associated transcriptional regulator)
- PRKCA (protein kinase C alpha)
- SAMD12 (sterile alpha motif domain containing 12)
- EXOC4 (exocyst complex component 4)
- HMGCS1 (3-hydroxy-3-methylglutaryl-CoA synthase 1)
- BCL2L1 (BCL2 like 1)
- VEGFA (vascular endothelial growth factor A)
- FAT1 (FAT atypical cadherin 1)
- FRMD5 (FERM domain containing 5)
- FNDC3B (fibronectin type III domain containing 3B)
- IMMP2L (inner mitochondrial membrane peptidase subunit 2)
- CATSPERB (catsper channel auxiliary subunit beta)
- CTBP2 (C-terminal binding protein 2)
- MCU (mitochondrial calcium uniporter)
- DENND1A (DENN domain containing 1A)
- PHLDA1 (pleckstrin homology like domain family A member 1)
- TBL1XR1 (TBL1X/Y related 1)
- ANKRD11 (ankyrin repeat domain 11)
- CUX1 (cut like homeobox 1)
- SLC38A2 (solute carrier family 38 member 2)
- WARS1 (tryptophanyl-tRNA synthetase 1)
- RAD51B (RAD51 paralog B)
- SLC20A2 (solute carrier family 20 member 2)
- ZCCHC7 (zinc finger CCHC-type containing 7)
- JUP (junction plakoglobin)
- EGR1 (early growth response 1)
- SLC6A14 (solute carrier family 6 member 14)
- VCL (vinculin)
- ANO1 (anoctamin 1)
- TCF12 (transcription factor 12)
- POF1B (POF1B actin binding protein)
- MTHFD1L (methylenetetrahydrofolate dehydrogenase (NADP+ dependent) 1 like)
- MECOM (MDS1 and EVI1 complex locus)
- CCNL1 (cyclin L1)
- AUTS2 (activator of transcription and developmental regulator AUTS2)
- TANC1 (tetratricopeptide repeat, ankyrin repeat and coiled-coil containing 1)
- UBAP2 (ubiquitin associated protein 2)
- MTUS1 (microtubule associated scaffold protein 1)
- PHF14 (PHD finger protein 14)
- CASK (calcium/calmodulin dependent serine protein kinase)
- UBASH3B (ubiquitin associated and SH3 domain containing B)
- KLHL29 (kelch like family member 29)
- SH3RF1 (SH3 domain containing ring finger 1)
- KDM4C (lysine demethylase 4C)
- FBXO11 (F-box protein 11)
- CAMKMT (calmodulin-lysine N-methyltransferase)
- CMIP (c-Maf inducing protein)
- RAB7A (RAB7A, member RAS oncogene family)
- P4HB (prolyl 4-hydroxylase subunit beta)
- TMTC2 (transmembrane O-mannosyltransferase targeting cadherins 2)
- XKR6 (XK related 6)
- DIAPH2 (diaphanous related formin 2)
- TMEM123 (transmembrane protein 123)
- PTPRG (protein tyrosine phosphatase receptor type G)
- SLC7A5 (solute carrier family 7 member 5)
- PTPRK (protein tyrosine phosphatase receptor type K)
- PALLD (palladin, cytoskeletal associated protein)
- SHB (SH2 domain containing adaptor protein B)
- NFIB (nuclear factor I B)
- RCOR1 (REST corepressor 1)
- SLC7A11 (solute carrier family 7 member 11)
- AP1S3 (adaptor related protein complex 1 subunit sigma 3)
- APLP2 (amyloid beta precursor like protein 2)
- TNS4 (tensin 4)
- MED13 (mediator complex subunit 13)
- PKP4 (plakophilin 4)
- FAF1 (Fas associated factor 1)
- LAMA5 (laminin subunit alpha 5)
- VMP1 (vacuole membrane protein 1)
- CCND1 (cyclin D1)
- ETV6 (ETS variant transcription factor 6)
- SULF2 (sulfatase 2)
- OSBPL10 (oxysterol binding protein like 10)
- FGD4 (FYVE, RhoGEF and PH domain containing 4)
- SLC7A1 (solute carrier family 7 member 1)
